# Mrna-Seq Mcf7 4-Hydroxytamoxifen Oht GSE104872 1

Organism: Homo sapiens
Source: Enrichr library RNAseq Automatic GEO Signatures Human
Set type: genes differentially expressed between conditions of a GEO RNA-seq study

Up-regulated or higher (250):
ACAA2, ACP3, ACSL1, ACTA2, ACTR3, ACVR1, ADGRF4, ADGRG1, AHR, AHRR, ALDH1A3, ANAPC16, ANKRD22, ANXA3, AOPEP, APOBEC3B, APPL2, ARHGAP12, ARHGAP5, ASAH1, ATF1, ATP1B1, ATP2C2, BATF, BCAS1,
BCL3, BCL9L, BIK, BMERB1, BMF, C1orf116, CAB39, CABLES1, CACFD1, CAPN13, CARD14, CCDC33, CCDC83, CCER2, CDK13, CDKL5, CDKN2B, CDYL, CDYL2, CEACAM19, CFAP410, CIC, CLDN4, CLIP1, CLN8,
CNST, COL4A2, COL9A3, COMMD7, CPEB4, CRISPLD2, CSNK1D, CSRP1, CTNND1, CTSK, CYB5R1, DEGS1, DHCR24, DHRS12, DHX15, DMRTA1, DRAM1, DTX3L, DUSP10, DUSP3, DUSP4, EDN2, EEPD1, EFNA1, EFR3B,
ELF3, ELL2, ENC1, ETNK1, ETV6, EZR, F8A3, FAM110C, FAM174B, FBXL18, FOSL2, FZD5, GAREM1, GATA6, GFPT2, GMFB, GRAMD2B, GRB14, GTF2IRD2B, HES1, HIP1R, HIVEP2, IER3, IFFO2, IFNGR1,
IKBKE, IL3RA, ING3, IRF2BP2, ITPRIP, KAT5, KHNYN, KIAA0513, KIAA1217, KLF5, KRT80, KRT89P, LIMA1, LIPH, LITAF, LMCD1, LMO7, LPIN1, LPIN2, LRATD1, LRATD2, LRG1, LXN, LYSMD3, MACC1,
MAL2, MALL, MAP2K3, MINPP1, MMAB, MSS51, MSX2, MTCL1, MTHFR, MTMR1, MYCL, MYH9, N4BP3, NAT1, NFKBIA, NFKBIE, NFYC, NHSL2, NKX3-1, NTN4, NUAK1, NXT2, OGFRL1, OPTN, PACSIN2,
PARP9, PCDHAC2, PCTP, PDLIM1, PHACTR2, PI4K2A, PIK3C2B, PIK3R3, PITPNM2, PLK2, PPL, PRKCH, PRPS1, PRR15, PTGER4, PTK2B, PTPN13, PTPN21, PTPRE, PUS10, RAB27B, RASD1, RASEF, RBFOX2, RELB,
RFX5, RHOC, RHOF, RIOK3, RIPK1, RIPK4, RND1, RND3, RNF125, RNF144B, RP11-305M3.2, RPS6KL1, RTL5, RUNDC1, SALL4, SERPINB1, SGMS2, SH2D3A, SH3BP4, SHROOM3, SLC2A13, SLC2A6, SLC31A2, SLC34A3, SLC35H1,
SOWAHC, SOX2, SPAG1, SPATA13, SPIRE2, SPOCK2, SPRING1, SPRY4, SQSTM1, ST3GAL1, ST3GAL1P1, STAM2, STAT3, SUN2, SYDE2, TACSTD2, TAP1, TBC1D8, TENT4B, TEP1, TFAP2A, TGFB2, TLE1, TLN2, TMEM131L,
TMEM150A, TMEM184A, TNFAIP2, TNFRSF21, TP53INP2, TPCN1, TPM1, TPRA1, TRAFD1, TRIB1, TRIM16, TRIM25, TRIQK, TXNRD1, USP25, USP3, VEGFC, VHL, VMP1, VPS54, ZBTB18, ZDHHC7, ZG16B, ZNF140, ZNF24

Down-regulated or lower (250):
JAK2, PRR3, LRRFIP2, SPSB1, C2orf15, IRX2, DAB2IP, CALCR, MAMLD1, S1PR5, ZNF703, MSTO1, FAM234B, GPR153, IRX3, RP11-345P4.6, MGAT3, WBP11, HS3ST3A1, SLC25A24P1, SGK1, ADRB1, ZBTB2, NBPF15, SLC25A24P2,
SGK3, ANKRD18A, HSPA4L, RECQL4, KLK10, YY2, HDAC11, RAB30, RMND1, MEN1, ZNF552, LHX1, A4GALT, CXCL12, BMPER, ORC1, SHH, WDHD1, ANKRD39, RBBP9, E2F6, GTF2H4, GPER1, CYP26B1, TRIM8,
BLOC1S3, KIF22, CUTC, CNTROB, POM121B, PDIA2, DPF1, WFS1, PIK3R1, B4GALT2, RHNO1, MNX1, TPBG, NRIP1, MBD4, FANCG, GPR68, CDK2, LRRC61, SYNDIG1, MYBL1, ARRDC3, ELFN2, SOX3, TFAP2C,
FGFR3, RARA, TAF5, WDR62, TULP3, TICRR, TMCC1, CMC4, ZNF849P, RAB3A, RFWD3, RBM24, ZNF516, NBPF4, NXPH3, HEY2, FBXO5, SAP130, MMACHC, PPP1R3C, NUP62, PARP2, ACD, JADE2, FXR2,
LMBR1, MREG, CARD19, MEIS1, ANKRD36B, SLC22A5, XBP1, SKP2, ODF2, USP35, LRFN1, ARMCX2, ZMYM3, CCND1, TMEM26, INO80B, TUBA1B, PPP1R26, FOS, LDB1, MSH6, VXN, TUBA4A, MAGEE1, NIT1,
TEX10, SLC38A2, ICAM3, IGFBP4, NOS1AP, OGG1, PPM1K, INKA2, CCDC88C, SAMD15, PGR, ZDHHC22, FOXC1, ZMYND19, UGCG, ADAMTS9, RABEP1, CSPP1, INO80E, DIS3L, GEMIN5, KAT6B, CIP2A, IVNS1ABP, MPPED2,
MYB, DGKA, ONECUT1, EFNA3, CDCA3, SAMD1, ARTN, BRSK2, EIF1AD, ANKRD13B, RTN4RL1, MORN4, TIFA, GTF2IRD1, LMX1B, ARMCX6, SH3BP1, MSH2, SYT10, XYLT2, DCLRE1B, AGAP2, PROSER3, CCP110, NPY1R,
EPS15L1, KCTD21, MRPL22, ADCY9, USP51, FANCI, CASTOR1, PRIM1, OTUD6B, VIPAS39, KCNK5, ATP13A2, RAD54L, ANKRD23, TGIF1, PLXND1, NXNL2, KNTC1, ARHGEF2, TRAF3IP2, MAST1, GET1, PCGF6, THOC5, ISG20L2,
MAST4, C12orf60, CISH, TIGD1, ZNF133, TET2, TYMS, PAAF1, CEP68, SH2B2, RAB6C-AS1, CITED4, NAA80, EEIG2, C5orf34, NAF1, DOK7, FBF1, SEMA4C, GPRC5B, MICB, DCLRE1A, ART4, TMEM121, TMED8,
ORC3, MRPL55, SIAH2, OGFOD1, ZNF711, ZNF473, MMS22L, OTX1, HECTD2, TOPBP1, RP11-565P22.6, NFIC, CCDC85A, DAXX, TAF6, HASPIN, MTMR7, GAB2, EGR3, SAC3D1, ESPL1, DNAJC28, SLC29A1, VLDLR, OLFM1

Study: GSE104872
